Baicalin_NCI-H596
Homo sapiens, Harmonizome dataset Tahoe Therapeutics Tahoe 100M Perturbation Atlas

Baicalin perturbation in NCI-H596 cell line (Tahoe Therapeutics)

Set type: drug perturbation
Association: gene-drug perturbation associations by differential expression of gene following drug perturbation
Measurement: gene expression by RNA-seq

Increased expression (100):
- COL6A3 (collagen type VI alpha 3 chain)
- FN1 (fibronectin 1)
- USP34 (ubiquitin specific peptidase 34)
- PTPRD (protein tyrosine phosphatase receptor type D)
- EGFR (epidermal growth factor receptor)
- NRG1 (neuregulin 1)
- ZC3H11A (zinc finger CCCH-type containing 11A)
- FNDC3A (fibronectin type III domain containing 3A)
- RASSF8 (Ras association domain family member 8)
- SPAG9 (sperm associated antigen 9)
- PTPRM (protein tyrosine phosphatase receptor type M)
- FAM13A (family with sequence similarity 13 member A)
- CXCL8 (C-X-C motif chemokine ligand 8)
- DST (dystonin)
- ZFAND3 (zinc finger AN1-type containing 3)
- AKAP9 (A-kinase anchoring protein 9)
- RAPGEF6 (Rap guanine nucleotide exchange factor 6)
- UBR5 (ubiquitin protein ligase E3 component n-recognin 5)
- PMEPA1 (prostate transmembrane protein, androgen induced 1)
- MYO6 (myosin VI)
- UBA6 (ubiquitin like modifier activating enzyme 6)
- EEF2 (eukaryotic translation elongation factor 2)
- MCL1 (MCL1 apoptosis regulator, BCL2 family member)
- CTNNB1 (catenin beta 1)
- ATP2B1 (ATPase plasma membrane Ca2+ transporting 1)
- ITGB1 (integrin subunit beta 1)
- EXT1 (exostosin glycosyltransferase 1)
- ZC3HAV1 (zinc finger CCCH-type containing, antiviral 1)
- SBF2 (SET binding factor 2)
- NFAT5 (nuclear factor of activated T cells 5)
- SLTM (SAFB like transcription modulator)
- FNDC3B (fibronectin type III domain containing 3B)
- XPOT (exportin for tRNA)
- RABGEF1 (RAB guanine nucleotide exchange factor 1)
- ATXN1 (ataxin 1)
- CDH13 (cadherin 13)
- MAML3 (mastermind like transcriptional coactivator 3)
- MYCBP2 (MYC binding protein 2)
- GOLGA4 (golgin A4)
- YBX3 (Y-box binding protein 3)
- NIPBL (NIPBL cohesin loading factor)
- MBD5 (methyl-CpG binding domain protein 5)
- SMYD3 (SET and MYND domain containing 3)
- NALF1 (NALCN channel auxiliary factor 1)
- MMAB (metabolism of cobalamin associated B)
- YWHAZ (tyrosine 3-monooxygenase/tryptophan 5-monooxygenase activation protein zeta)
- PSD3 (pleckstrin and Sec7 domain containing 3)
- PLOD2 (procollagen-lysine,2-oxoglutarate 5-dioxygenase 2)
- KTN1 (kinectin 1)
- IGF2 (insulin like growth factor 2)
- SMAD3 (SMAD family member 3)
- IGF2BP2 (insulin like growth factor 2 mRNA binding protein 2)
- ASPH (aspartate beta-hydroxylase)
- TRIO (trio Rho guanine nucleotide exchange factor)
- PCBP2 (poly(rC) binding protein 2)
- NKD1 (NKD inhibitor of Wnt signaling pathway 1)
- AFF4 (ALF transcription elongation factor 4)
- PRG2 (proteoglycan 2, pro eosinophil major basic protein)
- CSDE1 (cold shock domain containing E1)
- USP9X (ubiquitin specific peptidase 9 X-linked)
- BIRC6 (baculoviral IAP repeat containing 6)
- GPC6 (glypican 6)
- INHBA (inhibin subunit beta A)
- DSCAM (DS cell adhesion molecule)
- MGAT5 (alpha-1,6-mannosylglycoprotein 6-beta-N-acetylglucosaminyltransferase)
- KMT2C (lysine methyltransferase 2C)
- ZNF148 (zinc finger protein 148)
- MACF1 (microtubule actin crosslinking factor 1)
- DCBLD2 (discoidin, CUB and LCCL domain containing 2)
- ARID4B (AT-rich interaction domain 4B)
- MDGA2 (MAM domain containing glycosylphosphatidylinositol anchor 2)
- PDLIM5 (PDZ and LIM domain 5)
- ROBO2 (roundabout guidance receptor 2)
- CANX (calnexin)
- UBXN4 (UBX domain protein 4)
- ENO1 (enolase 1)
- PRKG1 (protein kinase cGMP-dependent 1)
- DTNA (dystrobrevin alpha)
- GFPT1 (glutamine--fructose-6-phosphate transaminase 1)
- GNPDA1 (glucosamine-6-phosphate deaminase 1)
- HNRNPC (heterogeneous nuclear ribonucleoprotein C)
- GPRC5A (G protein-coupled receptor class C group 5 member A)
- IGF2BP3 (insulin like growth factor 2 mRNA binding protein 3)
- INTS6 (integrator complex subunit 6)
- NT5C2 (5'-nucleotidase, cytosolic II)
- STC1 (stanniocalcin 1)
- EIF4G3 (eukaryotic translation initiation factor 4 gamma 3)
- RPLP1 (ribosomal protein lateral stalk subunit P1)
- ANKRD12 (ankyrin repeat domain 12)
- RPS6KA3 (ribosomal protein S6 kinase A3)
- HERC4 (HECT and RLD domain containing E3 ubiquitin protein ligase 4)
- SRRM2 (serine/arginine repetitive matrix 2)
- ADAMTS6 (ADAM metallopeptidase with thrombospondin type 1 motif 6)
- FMNL2 (formin like 2)
- HLA-B (major histocompatibility complex, class I, B)
- PDE4D (phosphodiesterase 4D)
- MT2A (metallothionein 2A)
- TPM4 (tropomyosin 4)
- B2M (beta-2-microglobulin)
- SBNO1 (strawberry notch homolog 1)

Decreased expression (100):
GAPDH, VIM, TPT1, TMSB10, AKAP12, P4HA1, MYO1E, HSP90B1, FLNB, NF1, RPS13, RPS6, GSK3B, MYOF, ERRFI1, KCNMA1, LAMA4, PRKCA, RPL31, ERC2, ZBTB20, PABPC1, EGR1, MAP1B, LDHA,
TAF1B, FHIT, RPL15, ANXA2, BRIP1, LOXL2, RPS8, SP100, S100A9, RPL37A, HSPA5, MAP4, PRSS23, SERPINE1, NAV1, AHNAK, PRELID2, ALCAM, CD44, RPLP0, TTC3, NDRG1, HMGA2, ASH1L, IGFBP3,
DGKD, PGK1, RPL37, TOR1AIP2, EIF1, PDE10A, NAP1L1, SETD5, AKT3, AKAP13, RPL11, PRRC2C, OSMR, RPL23, RAD51B, MAP4K4, CCNI, CD55, PTMA, GRB10, UBC, LRRFIP1, AGAP1, EPS8, DOCK4,
ADAM10, PKM, EFNA5, PTK2, JMJD1C, CDK13, PLCB1, HSP90AB1, KMT2E, BPTF, SND1, GBE1, BRWD1, SEC31A, RUNX1, ANKRD11, IMMP2L, RPL35A, ZSWIM6, CALU, TXNRD1, SPTBN1, SOX4, MDM2, SVIL
